Gene set: CRCGN014_HEPG2_24H:K11
Species: Homo sapiens
Database: Harmonizome dataset Carcinogenome Chemical Perturbation Carcinogenicity Signatures
Description: benzo(a)pyrene 20.18 um perturbation at 24 h in HEPG2 (Carcinogenome)
Set type: small molecule perturbation
Association: gene-small molecule perturbation associations by differential expression of gene following small molecule perturbation
Measurement: gene expression by L1000 assay

Increased expression (419):
ABCB6, CCDC92, BLCAP, DUSP14, ABHD4, INPP1, LSR, MICALL1, DDB2, LRP10, CPSF4, KLHL21, ALAS1, KEAP1, PRKCD, CDPF1, ANKRD10, PMAIP1, TUBB6, GPC1, P4HA2, LOXL1, MCOLN1, MLLT11, DFFA,
POLD4, ADO, NISCH, RPS6KA1, TWF2, ABCF3, KIFBP, RFNG, DNAJB2, TESK1, CGRRF1, DYRK3, TERF2IP, SHC1, PSMB10, CASC3, MAP7D1, CCP110, MAP7, ATG9A, SESN1, MOK, SKIC2, ZNF79, DHRS7,
FDXR, THSD1, CCND3, KDM3A, TBPL1, RALGDS, KHDC4, OSGIN1, PIK3R3, MBOAT7, LRPAP1, GAA, ATMIN, TNFSF9, RNF25, TMEM115, FOSL1, P4HTM, TOR1A, PRAF2, H2BC21, CBR1, PSMD2, BECN1, GNAI1,
ADGRG1, EAPP, XPC, LRRC41, IGFBP3, STAMBP, PHLDA3, RIPK1, CDC25B, VAT1, TXLNA, ZNF768, SGCB, ZNF212, IL4R, PNKP, ZNF282, FBXL12, MSX2, HMOX1, MBD1, EML3, SCPEP1, PLK3, CYCS,
FBRS, CDIPT, MXRA7, NIT1, FXR2, DNTTIP2, FOXJ3, OXSR1, GADD45A, CYP4F11, BAX, PGRMC1, TSEN2, PLCB3, TNIP1, TRIM8, UBE2Q1, TFE3, INTS5, ZNF646, SCAND1, CDR2L, RIC8A, DGAT1, ZDHHC24,
POLG2, TP53I3, PORCN, CAVIN1, INPPL1, ADRB2, TRIAP1, PPM1D, TMEM43, PRKCQ, MINDY1, PLEKHM2, ISCU, TBC1D10B, RALB, RAP1GAP, TNFRSF12A, PINK1, DNM1L, SPATA20, LAMB3, KDM5A, AKAP17A, KIFC3, PHTF1,
CSRNP2, BAK1, FASTKD5, SERINC1, TBK1, DUSP3, THUMPD2, ABL1, RRP12, DOHH, TSPYL2, TKTL1, TLK2, CIC, PLOD3, COL7A1, YTHDF1, PIP5K1A, EMC3, KRT7, ARAP1, ASB6, PARP3, FRS2, TP53,
TXNRD1, EMC7, NPDC1, TIGAR, S100A10, RPP38, PHF1, SETD1A, FAH, IGHMBP2, GSDME, SLC25A22, APOBEC3C, ORAI3, GYS1, STX1A, PPP2R2D, MARCHF5, PACSIN3, RCOR3, NT5C, ZNF222, RDH14, PIEZO1, BAG3,
FNBP4, OGFR, RRS1, SIRT1, IP6K2, SRC, ZNF219, ZSWIM8, MRM2, ZNF557, MTERF4, RXYLT1, STIP1, ZFTRAF1, MRGBP, TXNL4B, ATG2A, PSMB8, CREG1, TIMP2, OPLAH, CXCL2, USP19, ZFPM1, RETREG2,
ZNF211, GABARAPL1, KRT17, ZNF394, AMIGO2, SFTPB, BTG2, SNAI2, NFKBIE, CDC45, TEX10, KCTD2, PPP1R13L, UNC119B, HPS6, PILRB, KIF17, ZMAT3, FAM53C, TGFB3, SHB, RETREG3, MEPCE, SUPT7L, SLC30A1,
HCFC2, SMG8, IP6K1, KLHL36, DGCR6L, UBE2A, IL17RA, MTERF3, GABRE, FUZ, ZNF195, PITPNM1, TOLLIP, PPARG, UNKL, CCDC90B, BRD8, ATP6V1D, TRAFD1, NR2C2, PRKRIP1, ZNF467, NFKBIL1, IFT57, ERCC3,
SEC61A2, WDR26, GALNS, KCTD5, GRN, ZBTB48, RNF103, MOCS3, FEZ2, DUSP11, PLD3, TJAP1, POM121C, DYNLT3, PICK1, SNRNP27, RAB5IF, RNF40, NFRKB, MAP1LC3B, DOLK, UBE2M, ASCC2, TAF1C, SQSTM1,
GIPC1, TUBA4A, NKIRAS2, PLEC, NSUN3, TCF15, CABYR, PI4K2A, STN1, SENP2, GTF2F1, CDK5RAP1, TEX264, TSC22D4, HEXIM1, MSL1, VPS9D1, ULK1, PNPLA2, TMEM259, DGKA, DRAP1, NCLN, PLEKHH3, SCAP,
YPEL5, RBM48, TSEN34, KRT8, ADAM15, CD70, BCL2L13, GALE, CHMP1A, FSTL3, PRKD2, HRAS, PAOX, ZDHHC4, COL17A1, ROBO3, NRBF2, AMZ2, ARHGAP1, HADHB, PRCP, NAB2, MAFG, SOCS4, MED15,
NUCB1, KCTD14, COQ6, SLC10A3, ZNF34, CPTP, POMGNT1, TRIM68, FBXW4, RIPPLY2-CYB5R4, PMS2, ELMO2, CYB5R1, KANSL2, SLC25A28, RPS6KB1, MMADHC, ASB8, TRAPPC14, CSNK1E, ENDOG, SLC61A1, MAGI1, CDC37L1, STIMATE,
CRY2, RGS2, ABCC3, PROCR, PPP1R3C, CEBPB, GOLT1B, ST18, PPRC1, GPR87, CLBA1, NAA40, EPHA2, NQO2, POMZP3, WDR73, ELAVL3, PHKG2, ECD, CHPF, SGSH, TRIM16, ALKBH4, RRAGC, STAT3,
CDC37, RPRD2, IZUMO4, MICALL2, SLC3A2, AAR2, ARMC7, TUBG2, MICA, ZKSCAN5, MEF2C, TRIM22, RAD51C, UNC13D, HSPB7, PI4KB, SPANXA1, BRMS1L, PRR14

Decreased expression (338):
SLC25A13 MNAT1 HMGA2 PCNA PCCB C2CD5 PLEKHJ1 PLS1 LSM6 PPP2R5E MYC RSU1 ANO10 UGDH CDC20 PYCR1 SLC35F2 ENOPH1 PGM1 HEATR1 PKIG TIMM9 ZMIZ1 PLK1 POLE2
EPB41L2 CASK PSMG1 PSRC1 HAT1 MELK C5 BLMH CDK7 LOC124907782 NUP93 ITFG1 HMGCR HERPUD1 PTPRK MYLK CLIC4 CCNB1 MYBL2 ITGB5 NCK2 FAT1 CHEK2 PPP2R3C HS2ST1
MAP3K4 CCNA2 GMDS DERA ANXA7 PHKB HMGCS1 ADAM10 VPS28 PCBD1 TCERG1 TCTN1 ELOVL6 SOAT2 PROS1 SCCPDH LBR AHSG NIPSNAP1 TGFBR2 RPIA FGFR4 MSRA WASHC5 MRPL12
KIF15 APOA2 MYO10 PECR APOH LDHD EIF4EBP1 DDX10 FABP1 AMBP SMARCC1 ITIH2 TBC1D8B ANAPC15 SYNE2 NUP133 RHOBTB1 BUB1B FDFT1 ICAM3 COL6A3 ERBB2 ATF6 COL1A2 NENF
CHMP6 NRIP1 PIGR CCNB2 IGF1R IGF2BP2 LGALS8 ATP2B1 LTBP1 HYOU1 TRIB3 RPS4Y1 APOC3 TRAP1 ASGR1 RFC2 ROBO1 GFOD1 APOM UGT2A3 S100A4 FGB ITIH3 KHDRBS3 IGFBP1
MAN1A1 FGA A1CF PARP1 COL3A1 SERPINC1 GALK2 LPP SAA4 GLDC TOMM70 PPIP5K2 IL1R1 ADTRP CXCL6 TFB1M AURKB SPAG4 LYZ NAV2 GPC3 CDK4 FBF1 CNOT7 CDK14
NR1H4 RNASE4 MACF1 VGLL4 POLA1 GPHN TCF12 GIPC2 DNMT1 KIF4A ASGR2 GPR137B HPRT1 TOP2B DENND2D NETO2 FYN RPS6KA3 MTFR1 UGT2B17 MTHFD1 MRPL37 TM9SF2 VCAM1 DIP2C
CPED1 TTC3 TPM1 NAA15 AGL RGN NUP85 MSH6 LSM4 CADPS2 SERPINA1 FGG SERPINA7 APOA1 CPNE3 MFHAS1 ADH6 SNX11 TULP4 AK4 MCTS1 CPPED1 VIL1 SERPINA6 PSMD10
COX16 AMMECR1 MAP4K4 NCALD DOCK4 PTPRG ABCD3 COMMD10 USO1 STAG2 CPB2 SIPA1L1 CCT6A PRKDC PAFAH1B3 LARS1 EML4 GDPD3 CDKN2A CEBPA FAM114A1 ANG CEP83 TRIM24 CTPS2
CFHR2 ADGRG6 ARB2A LEFTY1 LRRC8D PAH PARM1 HBG1 MIS18A DLGAP5 GINS2 DPYD NLGN4X JRKL WDR7 EHHADH ATP7B TASOR2 TTC27 SLC2A2 INCENP DCN POT1 AP3B1 UGT2B28
TMEM123 C1GALT1C1 ZNF280D CCL15 GK RAB15 CER1 VRK1 ASPM TIPRL SLC30A10 PYROXD1 PTPN12 AGMAT AREL1 LMNB1 ANKS1A DSCC1 APOB ABCE1 VPS26C LIPC DDAH1 TLR5 PIK3C3
VASH2 CDK6 MRPL48 PLSCR4 CCNH CLCN5 MOSPD2 CDK1 GTF2E2 SLC2A10 CTSK ERO1A SNCAIP PBK CUX1 ORM2 LYRM4 DNAJC15 NTS HERC1 PAPSS2 KLF6 HDAC2 A2M MSH2
EXT1 TBC1D4 HNRNPA3 VTN NRAS SASH1 TNFSF18 ALDH8A1 CFI FLVCR2 MBL2 TTF2 RABGAP1L NEMF PUM3 LTN1 POLR2I MGAT4A SELE ENPP1 SERPIND1 EDNRB LRRC17 MXRA8 ZHX2
SDF2L1 INTS9 SMC3 SULT1B1 EHBP1 SERINC5 ATP5MC1 SFXN1 IL17RB UTP20 STMN1 NASP EIF2AK3
